Organism: Homo sapiens
Source: CM4AI KOLF21J CRISPRi Gene Perturbation Atlas, Harmonizome

Up-regulated genes (211):
KLHL33, LIPH, HAVCR2, YBX1, MB, HTRA4, TRMT10C, COPS5, GTSF1, OAS2, CD1C, SCN2B, TMEM82, OR10A3, PRR14L, RENBP, SSR3, SAP18, DISP3, SLC9A2, GATA1, PCNA, SOX18, LARP4, SYTL4,
SLC39A7, PRG2, ZNF503, STX11, CEBPA, SPINK8, TACO1, MFSD2B, PGLYRP2, SPDEF, FOXA1, DNASE1L2, CES1, LMOD2, ABCC11, CLDN2, SLC35G1, ZNF556, LTB, SELL, AGBL5, LAMB3, CACNG2, SYTL5, BHMT2,
CSAG1, ZNF467, AICDA, HDC, RECQL5, SLCO1C1, CRYBA1, APOA2, SLC66A1, KIF12, MYEOV, KCNA6, LY6G6C, CD69, SLC23A1, PPARA, GUCY1A1, NUP35, CXCR6, CATIP, PDE1B, WNT8B, LHX1, NOL4L, ERAS,
LOC122455340, BRD4, C10orf67, ALG11, SAMD7, CNGB1, S100A3, RPRD1A, CHP1, ENDOU, SAG, PRSS33, PKDREJ, P2RY6, UBXN2A, RTN4RL1, RIPK3, PPEF2, CHD1, MRM2, RIPPLY1, C1QL4, OR10A6, WDR25, C9orf152,
TMPRSS3, PAFAH2, FCGR3A, POPDC2, DRD5, TMEM71, MOB3B, MYOT, S100A1, NCMAP, ZNF512, RDH8, NOXRED1, FOXC1, AKR7L, CHRFAM7A, GSC, ACSM6, PLPP4, CREB3L3, UCP1, STEEP1, FANCM, MYO1A, SPAG8,
BAG6, CIMIP6, HSCB, SLC6A6, LRRD1, SDHAF2, GPR75, MISP, SLC46A3, ST6GALNAC1, LAT, LRRC38, NLRP7, AZIN2, CHRNG, NR4A3, OR52A1, SLC6A18, SGK3, ENG, TGS1, ATP4B, RNF148, NLRP14, PNLIPRP3,
BCL2A1, PAK5, SLITRK1, ATL1, C11orf91, SP7, PRSS57, ULBP1, ARGFX, GOLGA6D, NKX6-3, UFC1, LRRC15, ALAS2, REELD1, ACOT4, USP13, LPIN3, LGALS4, SHCBP1L, TNFRSF13B, CIMAP2, CCDC14, XPNPEP2, SRARP,
BPNT2, GNA13, GATA4, SULT1C3, TAL2, RTN4IP1, CTSF, CEACAM8, FAH, MYL5, SPDYE2B, SEPTIN14, OOSP1, SBSN, TBX22, PCDHA13, FOXC2, CLEC18C, ULBP3, OR51I2, P2RX1, URAD, SAMD3, FAM90A11, TG,
ISL2, CARD18, DES, XCL2, WFDC6, ASIC3, SELENOT, MUCL1, PCDHGA3, TSPAN15, ZNF195

Silenced gene: KCTD12
